Gene set: GSE142209 Microvessels-vs-Whole Mm Brain
Species: Homo sapiens
Database: Enrichr library Diabetes Perturbations GEO 2022
Study: GSE142209
Set type: genes differentially expressed in disease samples or models against controls
Resource: https://appyters.maayanlab.cloud/#/Gene_Expression_T2D_Signatures

Down-regulated or lower (192):
PCDHA4, PSMG3, MTRF1, PABPC5, NEIL2, IDO2, CD14, PRDM10, FHDC1, IGFBP6, STAB2, ANKS6, FERMT3, PIGW, NUDT8, TM2D1, GINS3, ANKRD9, DCLRE1C, SPI1, SULT2B1, KLHL40, HSPB3, SLC26A6, FOSB,
CHCHD5, PRAM1, CHST8, FANCL, CHRNA3, KCNMB2, NMRAL1, ABHD12B, NAIF1, CENPM, SUSD3, DCK, PCDHA5, MYH7B, FZD9, HVCN1, ZNHIT2, TADA2A, PAOX, HS3ST2, IGHMBP2, IGF2BP2, PCDHGA2, LINGO4, SLC33A2,
ADAMTS6, MYL4, PCDHA8, PPP1R13L, TXNRD2, YBX2, FAM78A, PATE2, CAPN3, DNASE1, FAM185A, SPATA33, SEMA4A, TMEM116, CCDC87, MYH3, CRH, FXYD7, NPPC, ALG12, DOLPP1, PRICKLE4, COMMD2, PCDHB13, MCM8,
RASSF10, DPF3, CRHBP, TESC, SFMBT2, ASTE1, CAGE1, XRCC6, CRLF2, NLRP6, FAU, EXO5, GADD45GIP1, PCDHAC1, PANX1, CNTNAP3, PCDHA1, CENPF, TOX3, ZBTB7C, PKD2L1, MOXD1, RHPN1, GAMT, PKDREJ,
MAP2K6, NUDT2, MOK, FLT3, SWSAP1, WDFY4, FRAT2, NEB, SPIRE2, MAGEB16, FST, PCOLCE2, CHAC2, SMIM20, MUC15, TYW3, FAM186B, ANGPTL6, MRM1, CDKL1, THNSL2, PRSS35, CBLN4, BRDT, TRIM71,
TM6SF2, CDH17, KATNAL2, SLC37A1, UBIAD1, LRRIQ1, PCDHB6, CCDC167, PROZ, CLEC11A, RNF8, PCDHGA7, KRT9, RHOV, OBSL1, MYCN, RHBDL1, CARD9, MTHFS, RCOR2, CCDC18, VWC2, GALNT5, GLYCTK, EGR3,
ADAMTS18, RAG2, KRT20, PSMC3IP, GLI1, SBSN, FSD2, SCO2, OPN3, PROX2, RGSL1, PCDHA7, PTGS2, RHOF, PDZD7, BBC3, USP51, GLA, LRRC20, KCNH6, IZUMO4, P2RY4, FAM43B, CENPU, TRABD2B,
XYLB, DLEU7, PPP1R3G, SLCO4C1, LRRC38, KRT1, DRC10, DCST1, GPT, ACTN3, FOXM1, GALNT6, RASL10A, CCDC184, HIBCH, SPSB4, EYA4
